# Bam15 Rnaseq GSE138790 1

Organism: Mus musculus
Source: Enrichr library RNAseq Automatic GEO Signatures Mouse
Set type: genes differentially expressed between conditions of a GEO RNA-seq study

Up-regulated or higher (250):
Hspa5, Prg4, Ifrd1, Abca8b, Il6st, Mars1, Pim1, Septin6, Mt1, Casp4, Zc3hav1, Hspd1, Ugt1a7c, Klf11, Slc1a5, Mmp13, Ndrg1, Ascc2, Dennd2d, Rora, Tmem268, Hsp90aa1, Rbpj, Ptrh2, Aars1,
Eprs1, Them4, Pycr1, Snai2, mt-Co1, Gm10222, Kdsr, Ankrd33b, mt-Atp8, Spata2, Dnajb1, Eif5, Dusp11, Slc16a6, Extl1, Srm, Rpl12, Tra2b, Dut, Esd, Eif1, Tmem47, Ccnd2, Abra, Eif1ad6,
Gda, Sat1, Dph5, Chchd10, Slc24a3, Gsta3, Rhbdd1, Sash1, Ppef1, Serp1, Sqstm1, Avil, Areg, Mtm1, Thra, Gpr141, Gm9797, Usp2, Aldh1l2, Plk2, Gpr137b, Shfl, Angptl6, Htra1, Gars1,
Slc25a33, Cth, Esrrg, Alkbh1, Mthfd2, Cfap91, Cln8, mt-Nd4, Hsph1, Bcl2l11, Otud1, Cyb5r1, Gm13340, Amz1, Slc7a1, Scg2, AW549877, Pde3b, Slc3a2, Ppp1r15a, B3gnt5, Prkce, Rcc2, Hmga2, Zbtb10,
Tcea1, Gsta4, Ca6, Dnajb4, Llph, Gsto1, Ndst4, Hspa9, Dennd4a, GM10717, Slc2a9, Cebpg, Eif1ad, Plcl2, Slc7a11, Scara5, Cbx4, Garem1, Rnf225, Cr1l, Nfil3, Tmem151a, Itpr2, Mettl1, Atf3,
Gpnmb, Per1, Lpl, Eif4ebp1, Osbpl8, Slpi, Shmt2, Tgoln1, Ece2, Neo1, mt-Cytb, Tmem184a, Taf1d, Fnip2, Hspa1a, Taf4b, Btg2, Mafg, Csf1, Erdr1x, Mia2, Arrdc3, Ankrd10, Try5, Pcdh18,
Arhgap12, Vgll2, Brd2, Yars1, Sphk2, Atf4, Trib3, Rps3, Sh3bp5, Fibin, Tagap1, Taf7l, Rab39b, Hdac4, GM10719, 6820431F20Rik, Klf4, Gpt2, Paxbp1, Acot2, 1600012H06Rik, Ddit3, Plin2, Serpinf1, Myo6,
Phf10, Btbd19, Unc5b, Tbrg1, Lhfpl2, Tshz1, Emd, Krtcap2, Pla2g12a, St6galnac2, Dnaja3, Slc16a1, Ddr2, Tent5a, Leprotl1, Cited2, Npm1, Nop58, Pck2, Gnl3, Ero1a, Klf9, Chka, Tcof1, Cd47,
Adamts5, Adamts1, Chac1, Cdsn, Abcc4, Slc1a4, Epg5, Zfp945, Enpp2, Tbc1d15, Ppp3ca, Ptgs2, Trim33, Arap2, Lpar4, N4bp2l1, Mndal, Bcat1, Adh7, Lin7a, Ccdc24, Slc40a1, Tenm4, Tbpl1, Cd40, Tra2a,
Vldlr, Ank2, Zc3h6, Hk2, Fzd4, Eif1ad8, Eif4b, Maoa, Slc25a37, Gm21092, Cyp4v3, Ppan, Srxn1, Lmo4, Arl14ep, Ifi203, Tpsab1, Psat1, Aig1, BC022687, Mib2, Rnd1, Ifi202b, mt-Nd5

Down-regulated or lower (250):
Acta2, Parpbp, Flrt2, Parm1, Pgam1, Spc25, Cenpm, Sobp, Pmepa1, Bmp4, Msrb3, Scn7a, Sfpq, Nusap1, Nrep, Trabd2b, Sox9, Mtcl3, Tmem119, Anln, Pclaf, 2900026A02Rik, Tacc3, Clspn, Wbp1l,
Tshz3, Scml4, Celf2, Loxl2, Hsd17b7, Kif11, E2f7, Dag1, Slc16a3, Klhl31, Csrp2, Fabp5, Daam2, Rccd1, Tenm3, Mtch1, Mindy2, Ube2n, Fmnl3, Traf4, Ehd2, Nsg1, Rcan2, Dbn1, Kif15,
Frem2, Ildr2, Castor2, Tmem123, Filip1l, Dhdds, Cdh2, Chst15, Lpar1, Gdpd5, Art1, H2ac23, Birc5, Cav1, Inpp4b, Gan, Rbm12, Kank2, Cdca2, Rad51ap1, Nefl, Aspm, Sgo1, Scn5a, Stard4,
Cd200, Six1, Stard13, Fam111a, Prss23, Lig1, Col8a1, Sgo2a, Dync1i1, Nuf2, Gtf2h5, Nes, Fdft1, Arl4c, Lmnb2, Casp6, Calm1, Tcf7l1, Ube2l6, Ahdc1, Ncapg, Ank3, Igfbp4, Gdf11, Syt13,
Tpgs2, Cenpf, Myl2, Cdc6, Atp2b4, Nkd2, Ckap2l, Ccdc80, Pak3, Brip1, Pbk, Thbs1, Mmd, Enpp1, Ska1, Nefm, Pak1, Olfm1, Apod, Ablim1, Myo1h, Ndc80, LTO1, Dynap, Purb,
Pfkl, Vangl2, E2f2, Tardbp, Crip1, Mrpl18, Gprin3, Mustn1, H2az2, Rbmx, Acat2, Ogn, Cfl1, Dcn, Tpm4, Pcdh7, Ccnd1, Ccn3, Thbs2, Knl1, Arpp21, Il33, Gpr20, Lox, Elk3,
Klf2, Rapgef3, Gask1b, Ammecr1, Arhgap28, Slc6a6, Mybl2, Hmgcr, Col23a1, Knstrn, Ubash3b, Mgll, Ano5, Srpx2, Ttk, Sh3pxd2b, Ap3m2, Fzd2, Aqp5, Gxylt2, Slco3a1, Rnf150, Kif20b, Pcolce2, Cdca3,
Kif23, Chst2, Frmpd1, Sox11, Cip2a, Tpx2, Hmgn3, Dhcr24, Tcaf1, Apbb2, Nsdhl, Dynll1, Zfp322a, Arhgap42, Rhobtb2, Nuak1, Dhfr, Stk17b, Ccne2, Cyp51, Cenpe, Ncald, Ddah1, Dock5, Smc2,
Cnn2, Glipr2, Insig1, Cnot6, Mcm3, Fstl1, Mcm5, Igf1, Tm4sf1, Rab7b, Ephb2, Fras1, Mis18bp1, Nrxn3, Olfml3, Plekha2, Add2, Cdca8, Ldlr, Atp13a3, Heyl, Melk, Cotl1, Calr4, Angpt1,
Cxcl12, Mki67, Foxm1, Ctxnd1, Fbxo5, Rrm1, Cemip2, Slc25a24, Scd2, G3bp2, Vdr, Sulf1, Anxa2, Ptpn1, Hmgcs1, Loxl1, Synpo2l, Gprc5c, Fam222b, Rbfox1, Arhgef19, Myl9, Fbxw7, Mfap3l, Hmmr

Study: GSE138790
